methylprednisolone 6741 rat GSE490 sample 3665
Rattus norvegicus, Enrichr library Drug Perturbations from GEO

Study: GSE490
Set type: genes differentially expressed after treatment with a drug or compound
Resource: http://www.ncbi.nlm.nih.gov/geo/

Up-regulated or higher (274):
Acaa2, Acadm, Acly, Actn2, Acy1, Adm, Agtpbp1, Ahnak, Aldh1a1, Aldh2, Aldh6a1, Amd1, Anapc16, Angpt2, Aqp1, Arf5, Arfgap2, Arhgap10, Arl4a, Arnt, Arrdc1, Asph, Atp1a2, Atp1b2, Atp2a1,
Atp5f1b, Atp5f1e, Atp5po, Auh, Bcl2l1, Bmal1, Bnip3l, Bsg, Btg2, C1qb, Cacna2d1, Capg, Capn2, Cav1, Cavin3, Ccng1, Cd36, Cdo1, Cebpb, Cebpd, Ckm, Ckmt2, Clec10a, Col1a2, Col5a2,
Cox5a, Cox6a2, Cpe, Cpt2, Creg1, Crispld2, Csnk1d, Csrp2, Cst3, Ctsh, Ctsl, Ctss, Cyp27a1, Dcaf6, Ddx3x, Des, Dnajb5, Dusp1, Ece1, Echs1, Eif2b4, Eif3d, Eif4a2, Eif4ebp1, Eif5b,
Ercc1, Errfi1, Fabp3, Fabp4, Fcgrt, Flnc, Fth1, G3bp2, Gabarapl2, Gas6, Glud1, Glul, Gnpat, Got1, Gpx3, Grb10, Grina, Gsta1, Gstm7, Gyg1, H3f3b, Hadha, Hbp1, Hdlbp, Hes1,
Hk2, Hnrnpab, Hp, Hpx, Hspb1, Idh3g, Ifrd1, Igfbp6, Il6r, Insig1, Itgb1, Ivd, Kdm3a, Klf9, Klhdc3, Lamc1, Lcn2, Ldb3, Ldha, Lgals3, LOC100361879, LOC100363434, RT1-T24-4, Ndufs6, Zfp106,
Lox, Lpl, Lyve1, Lyz2, Mafk, Magt1, Map1lc3b, Mapk14, Mapkapk3, Mcrs1, Mdh2, Mgp, Mgst2, Mrfap1, Mstn, Mt1a, Mt2, Mybpc2, Myf6, Myh6, Myh7, Myl3, Mylk2, Napa, Ndufa9,
Ndufs7, Ndufv2, Ndufv3, Nfkbia, Nnt, Nr4a1, Oat, Omd, Nupr1, Pabpc4, Padi2, Paics, Pcbp4, Pde4a, Pdha1, Pdk4, Pecam1, Pfkfb4, Pgam1, Pim3, Pkm, Pla1a, Plau, Plekha1, Pmepa1,
Ppard, Ppp1cb, Ppp2r5a, Prdm2, Prdx3, Prdx6, Psap, Psma6, Psmb4, Psme4, Ptov1, Ptpn1, Pttg1ip, Pvalb, Pxn, Pygm, Rab11fip3, Rab11fip5, Rheb, Rhob, Rhoj, Rpl10a, Rpl15, Rpl17, Rpl19,
Rpl8, Rps11, Rps12, Rps14, Rps2, Rps26, Rps29, Rps6, Rraga, RT1-CE12, RT1-CE16, Rt1-ec2, S100a10, Schip1, Scn1b, Sdc4, Sdcbp, Sdha, Selenow, Serpina3n, Serpine1, Serping1, Sgk1, Sh2b3, Slc20a2,
Slc25a11, Slc25a5, Slc28a2, Slc2a4, Slc3a2, Smarcd2, Snrnp70, Spry1, Sqstm1, Srsf5, Ssr3, Stk10, Sult1a1, Svil, Synj2, Tcap, Tcp11l2, Timp2, Tnrc6b, Tns1, Tom1l2, Tor1aip1, Tpi1, Tpt1, Trim54,
Trim63, Tsc22d1, Tspan8, Tspo, Tst, Txn2, Txnip, Ubac2, Ubb, Ubc, Ube2g2, Ubxn1, Ucp2, Ucp3, Uqcr11, Usp19, Vcp, Vegfa, Wipf3, Xdh, Ywhah, Zfand6, Zfp36, Znrf1

Down-regulated or lower (325):
Acadl, Acsl1, Acsl6, Acta2, Actb, Actc1, Actg1, Ak1, Akr1a1, Akr1b1, Alas1, Ampd1, Ankrd1, Anxa2, Anxa5, Anxa6, Apoe, Asb2, Atp1b1, Atp1b3, Atp5f1a, Atp5f1d, Atp5pb, Atp5pd, Atp5pf,
Becn1, Bhlhe40, Bhlhe41, Bin1, C4b, Ca3, Cacng1, Calm1, Calm2, Cap2, Capn1, Capns1, Capza2, Casq1, Cbfb, Ccnd2, Cd24, Cd48, Cd59b, Cd63, Cd74, Cd81, Cdc42, Cdk4, Chrna1,
Chrnb1, Cited2, Clcn1, Cltc, Coa5, Col1a1, Cox4i1, Cox6a1, Cox7a2, Cox7b, Cox8a, Coxfa4, Cpa1, Crip2, Crp, Cryab, Csde1, Csrp1, Csrp3, Ctsd, Cxcl14, Cxxc5, Cyc1, Cycs, Dact2,
Dapk2, Dbp, Dcn, Ddit3, Decr1, Dlat, Dlst, Dnm1, Dusp6, Dynll1, Egfl7, Egln3, Egr1, Eif4g2, Emp1, Eno3, F2r, Fabp5, Fau, Fdft1, Fkbp1a, Fstl1, Ftl1, Fxyd1, G0s2,
Gng5, Got2, Gpd1, Gpx1, Gstk1, Gstp1, H1f0, H19, H2az1, Hadhb, HBA1, Hbb-b1, Hmgb1-ps33, HNRNPA3-PS1, Homer1, Hspa8, Hspb6, Hspd1, Id3, Idh2, Ifitm3, Igf2r, Igfbp5, Il33,
Irs1, Itm2b, Jph2, Kcnc4, Kcnj8, Klhl41, Lamtor1, Ldhb, Lgals1, Lmna, Hbbl1, Eef1a1l2, LOC100362049, LOC100362110, Rpl19l4, LOC100366233, LOC361942, LOC499355, LOC687048, LOC688090, Rpl32l3, Cox6b1, Loxl1, Ltbp1, Lum,
Map2k6, Mapk3, Mapk6, Marcks, Meox2, Mgst3, Mllt3, Mmp14, Morf4l2, Mpc1, Mrpl23, mt-Atp6, mt-Co2, mt-Co3, mt-Cytb, mt-Nd1, mt-Nd2, mt-Nd4, mt-Nd5, Myadm, Mybph, Myh1, Myh2, Myh3, Myl1,
Myl11, Myl12a, Myl12b, Myl2, Myl4, Myl6b, Myl9, Myoc, Myod1, Myog, Naa15, Ndufa5, Ndufa6, Ndufab1, Ndufb3, Ndufb5, Ndufb6, Ndufb9, Ndufc1, Ndufs4, Ndufs8, Neb, Nedd4, Neu2, Nexn,
Nfib, Nfix, Nrarp, Nrp1, Nudt4, Oaz1, Or10al4c, Orai1, Oxr1, P2ry2, P4ha1, Park7, Pcolce, Pde4b, Pdhb, Pdk2, Pdlim4, Pdpn, Pea15, Pf4, Pfkm, Pfn1, Pgm1, Pkia, PMF31,
Pnrc2, Pomp, Postn, Ppia, Ppif, Ppp1ca, Ppp1cc, Prkar1a, Psmb2, Psmb5, Psmc1, Psmc3, Psmd2, Ptma, Ptms, Ptp4a1, Ptp4a2, Ptpn3, Rab10, Rab5b, Rack1, Rara, Rbbp7, RGD1562409, Cd36l1,
Rnpep, Rpl12, Rpl18a, Rpl22, Rpl26, Rpl27, Rpl28, Rpl36al1, Rpl37, Rpl39, Rpl3l, Rpl4, Rpl6, Rpl7a, Rpl9, Rps10, Rps15a, Rps17, Rps19, Rps25, Rps27l, Rps8, Rrad, RT1-Ba, Runx1,
S100a4, Scarb1, Scd, Sdc2, Serbp1, Serinc1, Serpine2, Serpinh1, Slc16a1, Slc16a3, Slc25a3, Slc25a4, Smpx, Snn, Snrpb, Sod1, Sparc, Srebf1, Stat5b, Sub1, Tecr, Tfrc, Timm17a, Tjp1, Tle1,
Tma7, Tmem59, Tmsb10, Tmsb4x, Tnfrsf21, Tnni1, Tnni2, Tnnt3, Tomm20, Tp53, Tpm1, Tpm2, Trim8, Triobp, Tuba1a, Tuba1b, Tuba1c, Tuba4a, Tubb5, Uqcrc2, Vdac1, Vezf1, Ywhae, Ywhag, Ywhaz,
Zfp36l1
